Organism: Mus musculus (genes given as human orthologs)
Source: Harmonizome dataset RummaGEO Gene Perturbation Signatures
Set type: gene perturbation
Association: gene-gene perturbation associations by differential expression of genes across RNA-seq samples from NCBI GEO
Measurement: gene expression by RNA-seq

Increased expression (853):
OSBPL7, CEP192, GPLD1, NPC2, ZBTB18, AKTIP, SH3BP2, MAP7D2, ACTL9, COMMD3, DEFB130B, HECTD1, SGSM3, NSD2, BAIAP2, WEE2, CTNNBIP1, FKBP5, ACTL7A, SMIM1, MAT2A, TM7SF3, RBM26, FARP1, ZNF512B,
ENAH, PGM1, FOCAD, TMEM270, KCNIP3, SLC25A30, SSR3, CLN5, PFKFB4, VEGFA, NOPCHAP1, CLIC3, BRWD1, FAM120C, PNKD, GPR155, SERPINF2, CKB, NOL4L, SMG7, EFNA3, CSNK2A2IP, AK1, EPAS1, CNKSR2,
GNG5, PFKFB3, ESPN, ATP8A2, TSTD2, TUBGCP6, PFN2, LCN6, HPDL, STAT3, ENDOD1, SSR1, EBP, ADAR, TPM3, ODF2, TSC1, WFS1, ABCC1, MTOR, AACS, SERINC5, COPA, ARL13A, PCSK7,
SH3YL1, B4GALNT2, TXNDC2, PDIA4, CEP15, MAP2K4, VASH2, IL6R, FSTL3, TNP2, ATP6V0E2, NLRP10, ADIG, PRM1, KMT2C, HSPA8, SEC24D, BBLN, MORF4L2, NCKIPSD, ACTA1, SFXN2, PDZK1, EIF4G1, PHC3,
MRPS6, SPG7, RCN2, MIA3, TP53INP2, GAL3ST4, ALPL, NDST2, ACSBG2, ARMCX3, RANBP2, TMEM63B, MRS2, MAEL, RNH1, IMPA1, TMEM97, SORT1, ISG20, PREX2, ECM1, DDIT4, PBXIP1, DOT1L, GMPPB,
LAMTOR4, ACTR1B, UBQLN1, CEP290, COMMD4, FGF21, ATG2B, OBSL1, IAH1, SLC22A16, MIF, RHBDD3, UNC5A, PC, IDO2, UCHL1, DEPDC7, PIRT, OSBP, SLC31A1, GSG1, ITIH2, GAPDHS, DAB2, SLC30A3,
SLC14A2, CLDN2, RNF149, HCRTR1, GLDN, FADS2, ST6GALNAC4, AK4, PPY, LPIN1, LCN12, WFDC11, JAZF1, ANTXRL, ARPC5, FA2H, EZR, PPM1E, TRIM36, OR8I2, INSIG1, TNS1-AS1, CRISP2, ELOVL6, SLC35E2B,
PLD3, CEP70, XPO5, SGK3, DEFB113, TSC22D4, CYB561, IQGAP2, AGA, GNG2, MROH1, HACL2, EFCAB5, SLC38A5, DEFB128, MAP1B, RBM11, PYCR3, COL7A1, SLC16A10, PACSIN1, DICER1, PRRX1, ZNFX1, YEATS2,
KCNC2, ARFGEF2, TMEM268, WBP1L, ACBD3, SRSF6, ATP4A, MAGED1, NPL, GRIP1, EDDM3B, SSR2, ZNF697, PRSS12, KIAA0319L, NT5E, RNF157, ESRRB, WASHC2C, KCNC4, REC8, SYTL4, TMEM150C, VCP, FAM228B,
MAN1A1, ABCA2, EGF, HSBP1L1, LYZL6, SPATA21, NANS, SPATS1, HAUS4, TMED4, PPIB, LPCAT3, TRANK1, THEM4, SIN3B, MTUS2, ACAD8, COQ10A, TBC1D14, ACVR1, SNX12, SLMAP, ATP10A, ACTRT2, ZC3H12D,
DYSF, SDR42E1, GLUL, FUCA2, KRT19, KIAA1614, C18orf54, RASD1, ATP2B3, ADAM32, DNAJB11, ERN1, CITED4, MFSD12, LCN2, ANKRD27, GLA, GALNT12, LRP11, FAM120A, TFG, SPOCK2, SCYL1, ARHGEF40, FSCN3,
CABLES2, SBF2, TNKS, ABCB10, LDHC, MFRP, TFRC, FUT1, LNPK, PURB, PSMD1, SYNM, WIPF3, IRAK1, SLC2A5, GPX7, MYCBP2, WFDC9, MYOM1, USP14, STK32C, FUT4, ABCB7, BLTP3B, MAPK6,
SLC41A3, ERC2, GABRB1, PLAA, AKAP4, COBLL1, CCDC54, ATP11A, PDIA6, SNX22, MANF, PSME4, POSTN, EML6, PHGDH, PSMB4, DGKE, LRG1, RALGPS2, HSP90B1, KHDC4, B4GALT1, SYT12, ARHGEF4, PLEK2,
PRLR, HIGD1A, TBC1D1, NLN, TPPP2, USO1, MEF2A, CORO2B, TBC1D9, PLP2, ADAMTS9, NSDHL, ERP44, PLA2G4F, BSN, ODF1, CUX1, FASN, CAPN10, LAP3, LAMP1, GCA, LARP4, GAA, LINGO1,
RELCH, SLC7A2, HOOK1, MBD1, TNP1, SPZ1, KIAA0513, PFKL, CHFR, OCRL, ADAM7, RAB11FIP4, RBFOX3, RALGDS, LACTB2, RGS9, UCP2, ACAT1, EXOC3L2, GPC1, SLC37A1, MEGF6, ALLC, TOE1, LY6G5B,
PHKB, FTSJ1, ZC3H11D, SLC7A5, SPEM3, NXPE2, HK2, NUCB2, ZNF648, ALOX12, EPPIN, TMEM229B, CRACDL, SPPL2C, FGGY, PYROXD2, WFDC1, GPX6, SLC35B1, PLEKHB2, LRP8, WASHC5, RGS3, AP2A2, CNDP2,
MAP3K2, C2orf72, CDK8, SLC25A47, AFF2, RTRAF, PPP1R3B, LARP1, SIDT2, PCDH8, PPA1, KCNJ15, CATSPERT, CD81, PREPL, CEP164, INTS2, PSPH, SLC30A2, COPS9, EPRS1, ORMDL2, GALNT9, PLEKHA8, DPP4,
HSP90AB1, IDO1, AP1S2, APOBR, AFDN, GNL3L, LDHD, XPNPEP1, MOSPD2, CYSTM1, RAB6B, GCNT2, CES5A, H1-7, CCDC187, ALDH6A1, ZNF185, PANK1, ARL8B, SFMBT2, PRRG3, GOT2, NMT2, CPA5, YIPF6,
SUCO, SLC44A4, SLC30A9, LRRC9, MSI2, ACTG1, SMTNL2, CCNO, CUZD1, MIEN1, CA12, USP44, TMEM245, MTTP, PRDX5, PISD, SLC16A3, ATP2A2, GAS2L1, PTCH2, BTG3, ENTPD7, NXF3, PGF, METAP1,
RREB1, S1PR3, SLC38A8, TMEM64, EHHADH, UROD, PLEKHA3, SLC41A2, MAFG, PMFBP1, APMAP, MROH2A, SLC31A2, EHD3, NCKAP1, CALR, RPRD1A, VPS35L, COL9A1, CAD, EIF3A, ANXA13, MFSD2A, EFR3B, BDH1,
SRP72, TRIM47, CFAP53, LIPG, PEDS1, PSD4, DHRS1, ENPP5, MOSPD1, ODC1, MTHFD2, ATG4A, CALML3, CAMKK1, TPMT, CYP51A1, SHH, CNGA2, LY6G5C, CARD19, PSMD9, CEP76, HSPA4, BBX, GALK2,
NOCT, PAK1IP1, DNAJB14, HNRNPA2B1, ADCY7, GCM2, USP9X, ARAF, WSB2, ABRACL, CLTC, OGDH, ARHGAP11A, MAP3K7, LARS2, CRIP1, NEXMIF, KIAA1549, NCBP1, INKA2, ABCC5, CIB1, WFDC8, HCFC1, ACP1,
GRPR, SPATC1, TM9SF4, VAPA, ARMC12, TTC13, GFPT1, LRRC8B, LYRM9, GOLGA4, AARS1, DLG5, UBA1, AIFM1, DEFB136, PDCL2, C1QTNF12, PIK3R3, TFE3, TMEM238L, WARS1, EIF2S2, LIPI, EMC8, GPA33,
VPS29, PDE12, AP3B2, TMEM219, ADA, CLCN7, PLPP6, MYH13, MAN2B1, ISM1, LYPD4, PROM1, BAZ1A, GNPDA1, RCOR2, CPNE8-AS1, IRF7, COPB2, COG1, NSF, CNOT1, PROM2, UBA5, LDHA, INO80C,
PMEPA1, PCDH10, TBC1D8, ATP2B4, VMA12, ANO10, MLXIPL, PLEKHH1, CSTB, LMAN2, TIPARP, ACACA, CLEC2L, ISOC2, UGGT1, HOMER1, GAPDH, CDO1, SPESP1, SS18L1, PKM, PKD1L1, STAC2, TESK2, ZNF189,
WDR81, SLC7A8, AASS, COG5, RARRES1, RNASE12, EID3, KCNK1, NDRG2, TMOD1, EPPK1, SPMIP5, SERP1, TPM1, GCSH, ASB11, CCDC183, OSTM1, SLC45A1, FDPS, MDGA1, RPN1, SNX1, IQCF5, RBBP7,
RALGAPA1, MRPL41, GALNTL5, GPX5, CXorf65, TENT5D, GPR157, TMED3, ZNF106, MYCN, KIF2B, DMXL2, LELP1, C10orf90, CACNA2D3, ANXA3, GOLM1, TOLLIP, NTSR2, QSOX2, CILK1, KCNMB4, ZNF454, CCDC25, TRMT61A,
VPS13D, STRADB, GFRA1, GREB1, MELTF, ZNF436, RASL10A, EIF4G3, PRR5, TMEM260, GJB3, GYS1, PIEZO1, PTGDS, SPEM1, CAMK2G, GGCT, GGT1, IFT20, TRAPPC9, PDXDC1, FRS2, CAPN2, RAD54L2, CEP20,
CKAP4, HACD2, STAT2, SETX, PABPC1L, CDC37L1, ACSS3, AGPAT3, PGAP2, SPINK5, TACC1, SPOCK1, ENPP1, DERA, EPG5, CSTF2, H2AP, ARMCX6, ACOX3, TMF1, ADCY8, ERCC3, SANBR, IFI30, APPL2,
GLRX3, CA7, ILK, NUDT19, IFNGR2, SCN2B, NDUFA1, ADAM2, ADI1, MTUS1, SEC31A, ACE, FEV, HIF3A, PLIN4, PDP2, TPD52L1, SEC23B, ACO1, PHF8, SLC26A2, SPATA3, ADH5, MLH3, PREX1,
XPO1, PDIA5, NCF2, SHISA2, PRM2, KCND1, NEBL, FSD1L, RHCG, AP1M2, SLC4A5, CBY2, KCNA1, DNAJC13, CTSL, ISYNA1, PSTPIP1, TM9SF1, PEX39, P2RX2, IDE, CDIPT, NRDC, NMNAT2, CYCS,
NDRG4, SURF4, CLDN14, CCNA1, MPI, SCRIB, CCDC92B, SLC7A11, HOPX, ACOX1, ATF6, VPS37A, ABHD2, KIRREL3, PDLIM1, DAP, CYFIP1, SLC16A13, USP2, C1S, LGI3, ELOVL2, SMIM47, SUOX, HMGB3,
IARS1, HDLBP, PLS3, KCNH2, WDR7, PIP4P2, BAZ2A, SLC9A2, LHX3, SFI1, QSOX1, CD300A, PSMB3, CLPSL2, EIF3I, CDC42SE2, DNAJB8, USP34, CDC40, TPD52, MYRIP, CTPS2, TRIP12, CETN1, PRUNE2,
B4GALNT1, KDSR, CD52, WNK2, SLC17A9, SC5D, ARFGAP1, CPSF3, UBE2Z, SLC4A8, COPB1, MORC4, UFSP2, CCDC70, NKTR, PLEC, FBXO10, LHPP, SPTY2D1, NUCB1, PJA1, ZBTB20, NUP88, GNA11, ACLY,
CERS6, KPNA2, MTRR

Decreased expression (627):
ABCA4, ABCB11, ABTB2, ACAP3, ACER3, ACKR4, ACSM3, ACVR2A, ADAM28, ADAMDEC1, ADAMTS4, ADGRF1, AFAP1L1, AFTPH, AGMO, AGPAT2, AGT, AKAP12, AKAP7, AKT1, ALAD, ALCAM, ALDOC, ALKBH2, AMIGO1,
AMIGO2, AMOTL2, ANXA11, ANXA4, APLP2, APOC1, ARG2, ARHGAP18, ARHGAP27, ARHGAP29, ARHGEF16, ARL6, ARPC1B, ASB13, ASB3, ATG3, ATP13A4, ATP2A3, ATP6V0A4, ATP6V0D2, ATP6V1A, ATP6V1C2, ATP6V1G3, ATP8B1, ATP9A,
AXIN2, B3GNT7, B4GALNT4, BACE2, BCAM, BCL2, BCL7A, BCL7C, BCL9, BCOR, BCORL1, BICRAL, BID, BLMH, BLVRB, BMF, BMP2K, BMP6, BMPR1B, BRD2, BRME1, BTG1, C14orf180, C1orf115, C6orf132,
C6orf62, C8orf48, CACNB1, CAMK1, CAPG, CBX7, CCDC106, CCDC137, CCDC148, CCDC194, CCN2, CCN3, CCNB1IP1, CD200, CD24, CD2AP, CD82, CD9, CDC14B, CDC42EP4, CDC42EP5, CDC42SE1, CDH16, CDH6, CDKN2B,
CDS1, CDS2, CEBPA, CERS2, CERS4, CHMP7, CHRNB1, CIB2, CISH, CITED2, CLDN10, CLDN4, CLDN8, CLEC14A, CNBP, CNKSR3, COL15A1, COL18A1, CPN1, CPQ, CRACR2B, CRIM1, CRIP2, CRTC3, CRYAB,
CRYBA4, CST11, CTDSP1, CTH, CTNNA1, CTSB, CTSF, CTSZ, CTTN, CUL1, CXADR, CXXC5, CYB5R1, CYB5R3, CYP19A1, CYP1A1, CYP39A1, CYP4V2, CYTH4, DACT2, DBP, DCBLD1, DCLK3, DDIT4L, DDR1,
DDX41, DEFB116, DENND1A, DENND2A, DENND2D, DESI1, DHCR24, DHRS3, DHRS9, DIAPH2, DKK3, DLG3, DMRT2, DMWD, DNAJB2, DNAJC14, DNAJC9, DNAL4, DNASE1L1, DNMBP, DOC2B, DOCK8, DPP7, DUSP16, DUSP5,
ECE1, ECHDC3, EDN1, EDN3, EEIG1, EFHD1, EFNA1, EFNB2, EIF1B, ELAVL2, ELF2, ELF4, ELOVL1, ELOVL4, EMID1, EML2, EMP2, EMX2, ENTREP3, EPB41L2, EPCAM, EPDR1, EPHX1, ERMP1, ETFBKMT,
ETS2, ETV3, EVA1B, EXO5, EZH1, F11R, FAAP20, FAM110B, FAM13A, FAM171A1, FAM20C, FAM234B, FANCD2, FAT4, FBXO5, FCRL5, FGF8, FIGN, FLOT1, FLOT2, FLRT1, FMNL3, FNTA, FOLR1, FRK,
FRMD8, FXYD5, FZD8, G3BP1, G6PC2, GABARAPL1, GABRB3, GABRP, GALNT14, GALNT18, GATA3, GCG, GJA1, GLO1, GLRX, GM2A, GMCL1, GNA12, GNG4, GPANK1, GPBP1, GPM6B, GPR146, GPR160, GPRASP1,
GPRC5C, GRB7, GRM4, H2AZ2, HACD4, HCK, HDAC4, HDAC6, HDDC3, HDGF, HEPACAM2, HEXIM1, HEYL, HNF1B, HNRNPC, HOXB3, HOXB9, HP1BP3, HPSE, IAPP, ID2, ID4, IFNAR2, IFT38, IGSF8,
IL10RB, IL13RA2, IL17RE, IL1R1, ILKAP, INAVA, INMT, INPP4A, INPPL1, IRF1, IRF2, IRF2BPL, IRF6, IRS2, JADE1, JADE2, JAG1, JPT2, KANK1, KCNE3, KCNQ1, KCNS3, KCTD1, KCTD11, KHDRBS1,
KIT, KLHDC7A, KLHL23, KLKB1, KLRG1, KNG1, KRT7, L1CAM, LASP1, LDLRAP1, LGALS3, LIMK2, LITAF, LMO2, LMO4, LOC728392, LRCH1, LRRC3, LRRTM1, LURAP1, LURAP1L, LY6E, LYN, LYPD3, LZTS3,
MAF1, MAGI3, MAL2, MAN1C1, MAP3K1, MAP7, MAPK3, MAPKAPK3, MARCKSL1, MARF1, MARVELD1, MARVELD3, MBP, MCM7, MDFIC, MEF2B, MGAT1, MIDEAS, MIDN, MINDY4, MIPOL1, MLLT1, MLLT6, MME, MPPE1,
MPZL2, MRO, MS4A7, MSRB1, MTARC2, MTSS1, MUC20, MXI1, MYCL, MYH10, MYLIP, MYO18A, MYO1E, MYO9A, MYOM3, NADK2, NAPRT, NCALD, NCOA5, NECTIN2, NECTIN3, NEURL3, NFATC1, NFIB, NGEF,
NHSL3, NIBAN2, NIPAL1, NIPAL3, NKD1, NOSIP, NOTCH3, NPC1, NPDC1, NR1D1, NR3C2, NR4A2, NRIP1, NSMCE4A, NTRK3, NUDC, NUDT4, NUPR1, OARD1, OTUD1, OXR1, P3H2, PACSIN3, PADI1, PALD1,
PARP8, PATZ1, PAX8, PCBD1, PCK2, PCSK6, PDCD4, PDE1A, PDLIM4, PDZK1IP1, PEAR1, PELI3, PGGHG, PGM2L1, PHACTR1, PHF1, PHLDA1, PHLDB3, PIANP, PIGR, PIM1, PKP4, PLCL1, PLEKHB1, PLEKHF1,
PLEKHG6, PLEKHM1, PLEKHS1, PLET1, PLPP2, PLSCR3, PLXNA1, PLXNA4, PLXNB2, PMP22, PNRC1, POLA1, POLG2, POLR3H, POU6F1, PPP2R5D, PRICKLE1, PRKAG1, PRMT2IP, PSME1, PTGES, PTPN13, PTPRJ, PYGB, PYGL,
RAB20, RAB30, RAB31, RAB35, RABL2B, RAD1, RAI2, RALB, RARA, RARG, RASL11A, RASSF3, RBPMS, RCAN2, RCSD1, RDH10, RELB, RERE, RESF1, RFC3, RHBDF1, RIPK4, RNASE1, RNF186, RNF223,
RORC, RPAP3, RPL31, RPL7, RPS6KA1, RUNX2, S100A10, S100A11, SAAL1, SAMD12, SAMD14, SBDS, SCEL, SCG5, SCLY, SDC4, SEL1L3, SEMA3C, SEMA4B, SEMA4D, SEMA6D, SEPTIN4, SEPTIN9, SERINC2, SERTAD1,
SESTD1, SETD1B, SGCG, SH3BGRL2, SH3BP4, SH3GL2, SHISA5, SHLD1, SIN3A, SIVA1, SLC25A21, SLC26A3, SLC27A5, SLC2A10, SLC44A3, SLC46A3, SLC49A4, SLC66A2, SLIT2, SLITRK6, SLTM, SMARCD1, SMARCD2, SMIM3, SNRK,
SNTB1, SNW1, SNX21, SNX33, SOAT1, SORBS2, SOWAHB, SPATA13, SPINT1, SRSF4, SSBP3, ST6GALNAC5, STAP1, STARD4, STARD5, STC1, STC2, STING1, STXBP3, STXBP6, SUMO3, SUN1, SV2B, SYF2, SYNGR1,
TACR1, TACSTD2, TAPBP, TAX1BP3, TBC1D16, TCF7L1, TCF7L2, TCHH, TCP11L2, TEAD2, TEAD3, TEF, TERF1, TFAP4, TGFA, TGM3, THRA, TIGD2, TIMP1, TLE5, TLR5, TM2D3, TMBIM1, TMEM106C, TMEM117,
TMEM125, TMEM184A, TMEM248, TMEM25, TMEM45B, TMEM63A, TMPRSS4, TMPRSS7, TNFRSF1A, TOR3A, TOX2, TP53I13, TRH, TRIM8, TRIP10, TRIP6, TRMT10C, TRPM6, TSPAN7, TTC33, TTYH2, TUBA1B, TXNIP, TYRO3, UHRF2,
UNC93B1, UQCC1, USP21, USP28, USP54, VAMP4, VASP, VAV3, VNN1, VPS28, VSIG1, WFDC2, WIPF2, WNT4, WTIP, XBP1, YWHAE, ZC2HC1C, ZC3H4, ZFP36L1, ZFP36L2, ZKSCAN1, ZNF217, ZNF467, ZNF512,
ZNF608, ZNF7

Gene list: GSE247764_3_v_2_nell2_mouse
caput bod wild type epididymis age 12 week old bilateral orchidectomy vs caput nell2 ko / epididymis age 14 week old (RummaGEO, )
Study: GSE247764
Link: https://rummageo.com/term-search?q=GSE247764
